Set: MCM10
Species: Homo sapiens
Database: Harmonizome dataset LINCS L1000 CMAP CRISPR Knockout Consensus Signatures
Description: minichromosome maintenance complex component 10. The protein encoded by this gene is one of the highly conserved mini-chromosome maintenance proteins (MCM) that are involved in the initiation of eukaryotic genome replication. The hexameric protein complex formed by MCM proteins is a key component of the pre-replication complex (pre-RC) and it may be involved in the formation of replication forks and in the recruitment of other DNA replication related proteins. This protein can interact with MCM2 and MCM6, as well as with the origin recognition protein ORC2. It is regulated by proteolysis and phosphorylation in a cell cycle-dependent manner. Studies of a similar protein in Xenopus suggest that the chromatin binding of this protein at the onset of DNA replication is after pre-RC assembly and before origin unwinding. Alternatively spliced transcript variants encoding distinct isoforms have been identified. [provided by RefSeq, Jul 2008] (NCBI Entrez Gene Database, 55388)
Link: https://ncbi.nlm.nih.gov/gene/55388
Set type: gene perturbation
Association: gene-gene associations by differential expression of gene A following perturbation of gene B
Measurement: gene expression by L1000 assay

Increased expression (250):
LCN2, MX1, TFPI2, IFI27, IFI44L, IFI6, IFIT1, DEFB1, COG7, TNFSF10, TACSTD2, SERPINB2, ISG15, RPS4Y1, MMP7, CFB, UCHL1, KYNU, CSTA, INAVA, ANXA1, AKR1B10, SLPI, HERC6, UBE2L6,
IL1RN, RNF167, LGALS3BP, IFI44, GNAS, CDH1, SCNN1A, TGFA, OAS2, IFIT3, ALDH1A3, MAL, KLK10, IGFBP5, CXCL8, NEBL, MX2, OAS1, PDZK1IP1, MT1X, ACP3, KRT13, LPAR6, LAMP3, S100A8,
GPX3, KRT5, CTSH, CX3CR1, IRF9, COCH, EIF1AY, SLC2A10, CD74, AKR1C2, AKAP12, MUC5AC, PPP1R1A, RIGI, SAT1, MT1F, EIF5A, TRIM22, ASS1, NPIPB3, MT1E, CAST, COL9A2, KDM5D, BLNK,
IFITM1, PSMB8, CFI, STAT1, CYP1B1, STC1, CRABP2, JUP, PSMB9, TM9SF3, TUBB2A, MT1G, CDKN1A, HLA-B, SP110, GPRC5A, MACF1, ALDH3B1, C3, TNIP1, LITAF, CDH6, MT1HL1, SORBS1, CAPG,
OAS3, TRIM29, RTP4, CXCL5, CCND1, PLAAT3, GPR137B, KRT6A, G0S2, IFITM3, THBS2, KLK11, MXRA5, ISG20, TARBP1, MT1H, LAMC2, OLFML2A, NIBAN1, KRT23, C1orf54, CRYAB, GABRP, IFIH1, GJA1,
RIPK2, MSMB, FLRT3, MVP, RARRES1, CA2, IPO13, TCN1, LAT2, LZTS3, CRABP1, SNCA, FOSB, METRN, RTN1, PNMA8A, S100A9, PLK2, ALOX5, EPS8L1, PYCARD, HSPA2, CSRP1, IDH2, ADM,
ALDH8A1, TRIM16, ORAI3, SLC6A14, IRF7, AKT3, SP100, USP18, CYBA, CNN1, OPHN1, GPX2, AOC1, TNFAIP3, LGALS9, TFF1, SAMHD1, ZMAT3, CHST15, RNASET2, ALDH3A1, POLDIP2, PLSCR1, CDH2, PLAUR,
CLTB, CLDN7, CRYBG1, TNFRSF12A, ITGAM, HYAL1, AKR1C1, HSPA12A, PMEPA1, SCEL, TUFT1, MYOF, HTRA1, PTPRK, NMRK1, RCBTB2, PBX3, A2M, PMAIP1, HERC5, PRAME, MT2A, KLK6, PEG10, TRIP6,
CYP4B1, JPT2, PADI2, CXCL10, CALB1, TGFBI, BST2, GRB7, TGM2, CD200, ACTG2, CAMK2N1, TCEAL2, MSLN, GREB1, DHRS9, CNTN1, GYPC, TM7SF2, SEMA3A, DNAJB2, BPHL, KRT81, PDGFD, KCNJ16,
WARS1, IFIT2, CD93, KRT6B, SERPINB5, ABCA1, RASAL1, DHTKD1, DIO1, CXCL1, RAI14, KRT19, APOL1, MUC16, GFPT2, RIPK4, ATP2B4, OPTN, IFITM2, BIK, FAM171A1, OGA, SVIL, CELSR2, ADAMTS1

Decreased expression (249):
MAP7, MAGEA3, CHIC2, NFATC3, HOXC6, CXCL14, SLC26A3, HOPX, TCTA, SLC26A2, SMC1A, CLU, TSPAN13, COMP, NNMT, MAGEA12, ENPP2, CHST2, MAD2L1, PRDX2, FASN, TSPAN5, CPB1, INSIG1, CD320,
SAP30, PBK, CDH11, PDGFRA, CHN1, SKP2, KRT20, MEP1A, FABP1, PUDP, FASTKD3, TACC3, DHRS11, PRDX4, SI, PAXIP1, DPM3, PSD3, CTSZ, KIF20A, CENPX, NTS, DDX39A, TYMS, DNMT3A,
POLE2, HCRT, KRAS, NBPF10, ATP8A1, AKAP7, GNAI1, TCIM, SUB1, FIP1L1, TAGLN, UGT2B17, SEH1L, TFF3, ELN, GOLIM4, ARL4A, ZBTB18, XIC, RPS6KA5, EIF1AX, PANK3, SLIT2, ABHD3, DLK1,
ENPP1, LOX, SELENOP, THAP12, CGA, RCHY1, ABCC4, OIP5, MAGEA1, AURKB, HMGB3, RPA3, CHI3L1, RESF1, ACSL5, OLFM1, EZH2, PAFAH1B1, MEX3D, NDUFB6, TCF4, MTCL1, E2F8, HEPH, TMEM70,
MAT2A, MRPS30, TMEM165, HPGD, DOCK9, H1-2, MCOLN1, TMEM106C, PAPSS1, SLC38A1, NEK2, CTNNAL1, MMP2, STMN1, FSD1, TSEN2, DDHD2, LBR, KLF13, CXCL13, BGN, ATP5MC1, DCK, TOP2A, CBX1,
UAP1, TMEM126B, SMC4, COMMD8, EIF4G1, GNA11, TENT4A, FOXM1, RHOB, TMEM14A, CAPZA2, CCNA2, IMPA2, PRKCB, RBM3, NINJ2, LGR4, EMID1, MAEA, CPOX, SAC3D1, CEP76, BIRC5, SACS, NDP,
SLC37A4, ASF1A, DLGAP5, SPC25, SDC2, SUV39H1, ERG, GGH, TMEM267, PRPF3, LPAR1, HSD17B2, ECI2, NDC80, SLC39A6, CREBZF, SCAF11, KDM6A, CRLF3, CYTL1, PPP3CA, TMEM158, PIP, TRIP13, FGFR3,
GOLGA8A, ANKRD12, RUFY3, FUBP1, NECTIN3, SLC20A1, PRELID3B, DBF4, ACD, NUP160, USP7, TSC22D1, PRKACB, FAM3C, APOC3, AIMP1, AGPAT5, CCL19, CTNNA2, ACYP1, TEX30, ITPR3, HAPLN1, EPB41L4B, HNRNPR,
DAZAP1, NEAT1, CDCA3, GTSE1, ADH5, ILF2, MFHAS1, TPI1, KIF14, OXCT1, PHACTR2, PTPN2, SCGB1D2, PTPN13, IQGAP2, CKS2, TMPO, C2CD5, CCDC92, MRPL12, CENPM, PDCD10, PRMT3, DCPH1, AGR2,
FGFR2, NAT1, RCN2, NR1H3, SLC27A2, CALD1, SUZ12, GCK, ADO, CERK, PDCD2, RRM2, REV1, AKAP17A, ATF1, SDHAF3, PMF1, RANBP1, ITK, SIPA1L1, METAP1, RACGAP1, RHOA, MRPL19
